Organism: Homo sapiens
Source: Enrichr library LINCS L1000 CRISPR KO Consensus Sigs
Set type: genes differentially expressed after knockdown, knockout, mutation or overexpression of the named gene
Resource: https://maayanlab.cloud/sigcom-lincs/#/Download

Up-regulated or higher (240):
NR4A2, NUAK1, STXBP2, TRAPPC2L, CD59, VAMP8, TYMP, CLDN3, TIMM13, SIVA1, NEU1, FOS, KRT7, KRT17, CD27, DHCR7, TCIRG1, GJA1, CKS2, CA2, KRT8, WASL, VDR, MANBA, RAB9A,
MB, MICAL2, APOBEC3B, HLA-DQB1, OAZ3, PHACTR2, PRKCZ, ID3, BUD31, CLDN4, NARS2, CKB, BAD, NXN, CDH1, CD52, CIB1, RGS13, SH3TC1, MLLT3, TNNT1, F2RL1, SIX2, SGK1, POSTN,
IBSP, CGA, DDX6, COL10A1, SFRP4, SERPINF1, CDCA4, PPP1CA, RPA3, IFI30, RRP12, KRT5, CYB5R1, CXCL13, LOXL1, LDOC1, LIMD2, COG7, SIRT3, RAP1GAP2, ACTN1, IFITM3, EVI2A, NADK, CD22,
PADI4, PAWR, EVL, PUDP, CXCL10, S100A2, DNALI1, TMEM132A, ZNF331, STAP2, AP1M2, PAF1, PLAAT4, MMP11, TCL1A, BSG, PLEKHJ1, METRN, VEGFC, COL16A1, TM4SF1, ALDOA, STK26, NRGN, BEX4,
DSP, SPINT2, PPP4C, RGS10, TAGLN, FTH1, EIF4A3, LSR, INHBA, COMP, CRYM, SLC44A4, IDO1, PTGS2, TMEM158, LGALS2, PKP2, CRABP1, CCNG2, FST, PEG3, OBSL1, LRPAP1, TUFT1, ISYNA1,
KLK5, SPTSSA, AKR7A2, SCGB1D2, SPINT1, CREM, COL11A1, RSL1D1, TXNDC9, ODC1, PEG10, PDXK, CXCL11, HTRA1, SULT1A2, CD79B, IL21R, TNNI2, MMP9, PDCD10, KLF6, SAT1, CLIC3, MYO6, P3H2,
CCL5, SCGB2A1, ARHGAP44, ALDH7A1, SELENOT, ZNF91, CRIP1, ENC1, CXCL9, ACTA1, LOX, PRSS8, CLNS1A, S100A9, DEF8, LTF, LRRC15, UCHL3, EPCAM, TOLLIP, CD37, PTK2B, ISG20, HSPB1, NOP10,
ABHD11, AHSG, WT1, PYCARD, ESRP1, LCMT1, AK1, NUPR1, MAP7, KRT18, EPHB6, LSP1, AFP, TIMM22, CDR2, GPR88, KRT23, KRT16, FOLR1, GALNT3, TTN, GALE, EFNA1, SERPINI1, AAMDC,
DNMT3A, PERP, MYH3, GADD45A, CCNE1, VTCN1, AMDHD2, ATP2B1, ARPP19, AKR7A3, QPRT, HSPH1, CLEC7A, NFE2, P4HA1, PRSS23, MRPS30, EHF, CKAP4, TNFRSF12A, TOX3, PLK2, PHLDA2, HSPA6, HDAC9,
SMARCD3, MBP, TUBA3D, NVL, HBZ, SERPINH1, CKM, NPEPL1, CXADR, PAK1, ZNF165, TGFB1, SLC38A1, TRIM13, NUDT9

Down-regulated or lower (246):
TSPAN8, PLS3, GPX2, ALDH1A2, VWF, GRK5, BCHE, TNS1, MYLK, ZBTB20, AADAC, MT1M, HEATR1, NCOA6, CXCL12, NOVA1, COL14A1, LDB2, FCGR3B, BMP7, PPARG, CHRDL1, OPHN1, AKR1B10, PCM1,
TXN, BRCA1, HSD11B1, LRP4, SOBP, FABP4, PIK3C2B, GNAI1, PSAT1, ALDH1A3, CXCL14, DEFB1, TKT, MT1X, NES, TXLNA, PTPRZ1, MFAP4, GPM6B, ABCA8, ATP1A2, KLK13, SECISBP2L, REG3A, TRIM9,
CD93, ACSL1, NMNAT2, MOXD1, CSF2RB, PHLDA1, QKI, TMX4, HMBOX1, S100B, PELI2, FGFR1, LMO4, HNRNPA0, PRPH, COL4A1, SASH1, VEGFD, CDH19, RRBP1, CAV1, CD302, CAV2, MAB21L2, BEX1,
LHFPL6, C1R, SLC35G2, LY6D, DLST, MGLL, PRUNE2, FRZB, CYP2C18, HELLS, APOD, LAMA4, SORBS1, NTRK2, IGFBP5, MT2A, AOPEP, TUBB2B, TSPAN7, CD99, CASP10, SEL1L, ALDH3A1, TM9SF3, PLCB1,
G0S2, NRN1, NFIB, CEACAM5, RCAN1, HPGD, KLK10, JUND, ALDH1A1, LYVE1, RPS6KA2, KRT1, MGP, ACKR3, NUCKS1, CFI, TCN1, SPRED2, NID1, UCHL1, EPHB2, AQP1, SRPX2, IL13RA2, FGF13,
C7, PCSK5, SERPINB9, MT1H, CHL1, F8, TMEM100, GC, UNC13B, CYP1A2, FMO2, RGS5, ADGRG2, CXCL6, CLIC5, LAMC1, MFHAS1, AMPH, HBB, A2M, ADIRF, HOXC6, CLDND1, IGFBP2, C1S,
CANX, GRAMD1C, PCDH9, CPA3, AOX1, SPINK1, PRDX2, DNM1, CDH6, HOPX, MAOA, PALMD, SORD, SRC, SERPINB4, CDH5, ATP10B, CDC42SE1, RNF167, MEOX2, PRKDC, ARHGAP29, PSMD4, TGM2, AKAP12,
SPARC, IGFBP4, PNMA2, CFH, CASP2, ANXA1, SPRR3, ADH1B, PRKCA, NRP1, SYNM, TMPRSS11D, FAR2, GPX3, LPL, MCOLN1, HSD17B4, FHL1, CHD9, TP63, ADGRG6, ENPP4, TGFBR3, SCD5, ABCG2,
CYP2E1, MMP7, RAPGEF2, GSTA4, COLEC12, PLPP1, OLFM1, CDO1, PLTP, ALDOB, CYP26B1, DPYD, EDNRB, SPRY2, STON1, IGF1, HDAC6, SELL, IFI27, PLSCR4, KANK2, PRPF4, ITIH5, TMEM176B, CYP2C9,
GAS7, MAOB, WDTC1, SRPX, GNE, MTUS1, NFATC3, CEACAM6, SRGN, MT1E, GATM, LEPR, EMP1, ID4, DLC1, SLCO1B3, IFI16, PTCH1, HOXB7, PLCB3, CXCL1

Set: KLRC1
